Organism: Homo sapiens
Source: Enrichr library Drug Perturbations from GEO 2014
Set type: genes differentially expressed after treatment with a drug or compound
Resource: http://www.ncbi.nlm.nih.gov/geo/

Down-regulated or lower (4):
ABHD1, ANKRD33B, CD3D, IL1B

Set: doxorubicin homo sapiens gpl7168 gse12450 chdir
Study: GSE12450
